Organism: Mus musculus
Source: Enrichr library HDSigDB Mouse 2021
Set type: gene signatures collected for Huntington's disease research
Resource: https://www.hdinhd.org/

Genes (49):
Olfm3 Exo5 Golim4 Pld5 Nek6 Top3a Dus3l Tnfaip8l1 Cadm2 Tbx1 Adgrf5 Igfbp3 Pcdhb18 Zfp82 Eya1 Ttf2 Kcnq1 Folh1 Celf2 Myo19 Ctsc Pcdh7 Gabrb3 Elavl2 Fam174b
Pcdhb19 Pcdhb16 Dock10 Cntnap3 Inf2 Fgf12 Marchf8 Syt11 Rpl39l Gpatch4 Arhgap24 Chst9 Zbtb40 Rbms1 Pcdhb13 Epn2 Pcdhb7 Cflar Bmp7 Rcan1 Dgcr8 Bop1 Gnl3l Pdzd2

Gene list: Genes Down-Regulated In HD Markers In hNSCs GSE34201
Study: GSE34201
